# oxybutynin-7126

Organism: Homo sapiens
Source: Harmonizome dataset CMAP Signatures of Differentially Expressed Genes for Small Molecules
Set type: small molecule perturbation
Association: gene-small molecule associations by differential expression of gene following small molecule perturbation
Measurement: gene expression by microarray

Increased expression (99):
PBX2 TAF9B OGA GNAQ ATF3 SHFL AKAP7 ZFHX3 SCARA3 ESRRA EWSR1 OASL NOP14-AS1 INPP5B GPX2 PNRC1 TFAP2C METTL3 MCMBP DTNA GRK2 PDE12 SUPT20H EMX1 OVGP1
KIF5C STK17B CTSO LRRFIP1 LARP4B FYN NF1 LAMP1 ROR1 DCAF1 AAGAB IFIH1 RIN1 BAZ1B KIF1A ERN2 ACE RANBP3 ZFTRAF1 IFIT1 MYB ADCY1 IFI6 MTUS1 TMC7
ABCA2 HUS1 RIGI POMT2 LAD1 APH1B SIRT3 FMO5 OAS1 BIN1 PDLIM7 ANKZF1 MVK ZC3HAV1 MCM3AP ATP6V0E1 PBXIP1 NCOA2 MX1 ASF1A KRT34 BTF3P12 CASP1 IGSF3 HOMER2
SLC35G2 SND1-IT1 IFIT3 SLC35A2 CSE1L LIG3 AKAP8L ERAP1 ARAP2 DTX2P1-UPK3BP1-PMS2P11 OAS2 RPL14 SF3B3 MRPS14 PMAIP1 SCAPER TSC22D4 CDH8 SIPA1L3 PAIP2B ARHGEF16 IFIT2 CA5B SAMD9

Decreased expression (99):
CDK5RAP2, NR3C2, SLC39A1, ZNF385D, OR7E156P, BRPF1, SFXN1, POLD1, ADGRF1, KIFC1, ZNF84, EHHADH, PTBP2, ZNF273, NHLRC2, MAN2B2, COG4, ZNF552, ARMC6, HOXC10, USP5, PMM2, ERMAP, NFKBIE, GARRE1,
ACTR3B, CBX7, WDR76, STK25, GPALPP1, TUBA3D, GDAP1, IPO8, IGFBP2, SPAG16, PIP5K1C, PLSCR4, PPP1R13B, SETD1B, XYLT2, PILRB, POLM, SIGIRR, OPA3, PPIP5K1, ATG14, PCSK7, TIMM50, XPC, TRIM52,
MCTP1, DHRS11, SLC38A12, FCHO1, KATNIP, ZXDC, SLC1A3, SH3GL1, NFE2L3, KISS1, CHUK, KIAA0513, LZTR1, SLC9A1, TMEM254, DPY19L2P2, ANXA10, SLC25A22, PRELID3B, RNF44, CHCHD7, ERCC2, TMBIM1, ZC3H7A, ZFP36,
SRGAP2, SLC29A3, ULK1, STK16, CWC25, WDR18, CHPF, STBD1, PAM16, SCAMP4, PLCB3, CAPN5, PLD3, METTL25B, DNAAF2, RPAP2, EDC4, TM7SF2, GBF1, ZNF813, CADPS2, MAP3K3, MCRS1, DNAJC17
